Organism: Homo sapiens
Source: Harmonizome dataset CMAP Signatures of Differentially Expressed Genes for Small Molecules
Set type: small molecule perturbation
Association: gene-small molecule associations by differential expression of gene following small molecule perturbation
Measurement: gene expression by microarray

Increased expression (97):
HSF1, TEP1, MAP3K1, APBB2, PIK3IP1, B4GALT4, DRP2, DSC2, TAGLN, STS, AKT2, GLG1, LONP2, USP34, ARHGAP26, EXD3, POLL, SYNGR1, SNCA, ENTPD4, PLPP3, IFT140, GIT2, PLK4, ITGA6,
FAAH, YTHDC2, NDE1, MVB12B, RAD51B, PLEKHG3, TUBGCP3, ANKZF1, EEF2KMT, ACTR5, RIN2, APOM, SFXN3, NF2, DNAJB2, AKAP17A, HP1BP3, COQ7, KAZN, SEMA3F, ADPRM, SEMA4D, RUFY3, IL15RA, DIO2,
ANTXR1, ANGPTL2, MBD1, THBD, PLAGL1, TCF7L2, SIRT3, BAZ2A, MYBPC3, SLC7A1, MAP2K7, AR, ZNF701, DST, WDR19, QKI, CTNND2, H2BC11, CXXC4, HERC4, DHX57, MBOAT7, ALDH4A1, EVA1B, PTPRS,
NHERF2, SYMPK, WDR48, HMOX1, INTS1, NCAPH2, FBXL2, PPP2R3A, FADS3, SLC24A3, AKAP7, TMEFF1, SKP2, SLC16A3, CHST7, ZNF276, HFE, SRD5A3, SP1, CAPN10, CD1A, SGSM3

Decreased expression (98):
- ABLIM3 (actin binding LIM protein family member 3)
- ATG9A (autophagy related 9A)
- B4GALT2 (beta-1,4-galactosyltransferase 2)
- BCL9 (BCL9 transcription coactivator)
- BRPF1 (bromodomain and PHD finger containing 1)
- CALCOCO1 (calcium binding and coiled-coil domain 1)
- CENPT (centromere protein T)
- CHST11 (carbohydrate sulfotransferase 11)
- CIAO3 (cytosolic iron-sulfur assembly component 3)
- CLSPN (claspin)
- CRYL1 (crystallin lambda 1)
- DAP (death associated protein)
- DCAF13 (DDB1 and CUL4 associated factor 13)
- DHDDS (dehydrodolichyl diphosphate synthase subunit)
- DNM1 (dynamin 1)
- ETHE1 (ETHE1 persulfide dioxygenase)
- EVPL (envoplakin)
- FAM193B (family with sequence similarity 193 member B)
- FBRS (fibrosin)
- FBXO31 (F-box protein 31)
- FBXW7 (F-box and WD repeat domain containing 7)
- FGD6 (FYVE, RhoGEF and PH domain containing 6)
- FHIP2B (FHF complex subunit HOOK interacting protein 2B)
- FHOD1 (formin homology 2 domain containing 1)
- FOXRED2 (FAD dependent oxidoreductase domain containing 2)
- FURIN (furin, paired basic amino acid cleaving enzyme)
- FUT1 (fucosyltransferase 1 (H blood group))
- FUZ (fuzzy planar cell polarity protein)
- GLB1L2 (galactosidase beta 1 like 2)
- GLI3 (GLI family zinc finger 3)
- GPHN (gephyrin)
- H2AC14 (H2A clustered histone 14)
- H4C11 (H4 clustered histone 11)
- H4C4 (H4 clustered histone 4)
- HIRIP3 (HIRA interacting protein 3)
- IER3IP1 (immediate early response 3 interacting protein 1)
- INF2 (inverted formin 2)
- IRX4 (iroquois homeobox 4)
- LINC00115 (long independently transcribed non-coding RNA 115)
- LRFN3 (leucine rich repeat and fibronectin type III domain containing 3)
- MBNL3 (muscleblind like splicing regulator 3)
- MECR (mitochondrial trans-2-enoyl-CoA reductase)
- METTL25B (methyltransferase like 25B)
- MFSD11 (major facilitator superfamily domain containing 11)
- MICALL2 (MICAL like 2)
- MINDY1 (MINDY lysine 48 deubiquitinase 1)
- MITF (melanocyte inducing transcription factor)
- MXD3 (MAX dimerization protein 3)
- NINL (ninein like)
- NPIPB15 (nuclear pore complex interacting protein family member B15)
- NSMF (NMDA receptor synaptonuclear signaling and neuronal migration factor)
- OGFRL1 (opioid growth factor receptor like 1)
- PCDHB3 (protocadherin beta 3)
- PEX26 (peroxisomal biogenesis factor 26)
- PGP (phosphoglycolate phosphatase)
- PIGH (phosphatidylinositol glycan anchor biosynthesis class H)
- PIGL (phosphatidylinositol glycan anchor biosynthesis class L)
- PLD2 (phospholipase D2)
- PLD3 (phospholipase D family member 3)
- PLXNA3 (plexin A3)
- POP1 (POP1 ribonuclease P/MRP subunit)
- PRMT7 (protein arginine methyltransferase 7)
- PTCD2 (pentatricopeptide repeat domain 2)
- PYCR3 (pyrroline-5-carboxylate reductase 3)
- QTRT1 (queuine tRNA-ribosyltransferase catalytic subunit 1)
- RAB8B (RAB8B, member RAS oncogene family)
- RAC3 (Rac family small GTPase 3)
- RAPGEFL1 (Rap guanine nucleotide exchange factor like 1)
- RNF126P1 (ring finger protein 126 pseudogene 1)
- RPAP1 (RNA polymerase II associated protein 1)
- RRAS (RAS related)
- SETD1A (SET domain containing 1A, histone lysine methyltransferase)
- SLC12A7 (solute carrier family 12 member 7)
- SLC25A23 (solute carrier family 25 member 23)
- SMPD2 (sphingomyelin phosphodiesterase 2)
- SPSB1 (splA/ryanodine receptor domain and SOCS box containing 1)
- SREK1IP1 (SREK1 interacting protein 1)
- STXBP1 (syntaxin binding protein 1)
- TEDC2 (tubulin epsilon and delta complex 2)
- TFAP4 (transcription factor AP-4)
- TMEM134 (transmembrane protein 134)
- TMEM160 (transmembrane protein 160)
- TMEM53 (transmembrane protein 53)
- TRIP10 (thyroid hormone receptor interactor 10)
- TRMT2A (tRNA methyltransferase 2A)
- TSPAN5 (tetraspanin 5)
- TUBA3C (tubulin alpha 3c)
- VGF (VGF nerve growth factor inducible)
- VWA1 (von Willebrand factor A domain containing 1)
- WARS2 (tryptophanyl tRNA synthetase 2, mitochondrial)
- XPC (XPC complex subunit, DNA damage recognition and repair factor)
- ZBED1 (zinc finger BED-type containing 1)
- ZBTB25 (zinc finger and BTB domain containing 25)
- ZNF180 (zinc finger protein 180)
- ZNF205 (zinc finger protein 205)
- ZNF212 (zinc finger protein 212)
- ZNF586 (zinc finger protein 586)
- ZNF767P (zinc finger family member 767, pseudogene)

Set: telenzepine-7419
